# icSARS CoV_0Hour_23365422_GSE33267

Organism: Homo sapiens
Source: Harmonizome dataset GEO Signatures of Differentially Expressed Genes for Viral Infections
Set type: virus perturbation
Association: gene-virus associations by differential expression of gene following viral infection
Measurement: gene expression by microarray

Increased expression (300):
CYP4A11, LRRC46, CNIH4, ZNF483, SMYD2, ACOXL, MAGOH, LINC02880, SREK1, ZCCHC13, LOC440934, AP2B1, RHOB, DDX24, HSH2D, KBTBD6, FAM32A, REX1BD, SEC22C, HTR3C, RPLP1, USP27X, USP20, WDR86-AS1, LOC728323,
SLC66A1LP, SEPTIN11, FBLL1, MAP3K3, TXLNG, FIBIN, PTPRQ, OR7C2, AGT, TTC39C, ERP27, LYZL1, DPP9, LYPLA2, MIF, ECSCR, CIBAR2, MYSM1, KIAA0930, SNORD22, ZSWIM1, STXBP2, SP140L, RNPC3, TRMT2B,
UBC, SLC44A1, ZBTB7B, HDAC9, CMC1, ETFA, KLRK1, SERHL2, SFPQ, JMJD6, C8orf74, RWDD2B, PIGZ, CTRL, EIF2AK3, TRAPPC10, GLRA1, FCRLB, CBR1, OR1G1, OR2AG2, CD302, USF1, RFLNA, EIF3C,
ASPA, GLRX, CEACAM20, MAMDC4, CFAP107, ACOT12, CHD5, CCDC85A, ZNF521, FAM24A, TPSG1, PPP1R1C, CRH, NUAK2, TTTY4, KLHDC2, ADAM33, MUC16, PPP1R8, LECT2, XKRX, CHM, SNRPE, PFKP, C20orf181,
ZNF564, RSPH10B, COL20A1, OR8D4, MORN2, SLC25A10, PREX1, CCNG1, MEOX2, FA2H, NFE2L1, SMOC2, LRG1, RUFY3, NABP1, SLC10A6, TRABD, EPCAM, SLC4A10, H1-5, DIO1, HNRNPU, KCNG1, SSBP3, ATP2B4,
ZNF205, PRKAR2A, IP6K2, PIGL, SIN3B, OR5D18, ANXA9, RNF7, ASNS, TSPYL4, LOC283861, KLHDC8A, SMPDL3B, ZFYVE21, LIN52, BPIFC, C3orf38, WDR46, ACTL8, GRAMD1C, LGALS9B, RPS10, SLC35F4, COL25A1, KRT34,
LOC643085, KIF11, LUC7L3, ASB8, FOXO1, FRZB, MFAP5, GHSR, TPRN, NDST2, NEXN, H2AC14, RALGAPA1, KRT17, CPSF4, OR2AT4, CSHL1, CUTA, ITIH4, ETV4, NPAS2, PRICKLE1, MCMDC2, TAMALIN, SASH3,
CKAP5, GET3, TMEM250, ASB11, CCDC107, PBXIP1, ERF, GIP, FBRS, NGLY1, ITPRID2, MLLT11, MUCL3, NEURL4, KIF3C, CSPG4P1Y, HOXB6, HCST, SLC25A30, CFAP65, MAT2B, CACNA2D3, RAI1, SEC14L3, FLOT1,
CLRN3, SDC2, MAGEA3, SDK1, RGS6, RIMS2, SIGLEC1, RXFP2, H4C5, LYZL2, AQP6, FPR1, FHIP1B, SCUBE3, DUSP5, CLIC4, TOP1MT, ZNF621, DACT2, FBXO36, UBA52, PLA1A, ITPRIP, LOXL3, NGB,
PEX19, CDR2L, PTK6, OR5AR1, AK7, RBAK, OR2C1, TLNRD1, DNASE2, EMC1, C9, SLC6A9, MCU, L1CAM, NKAIN4, MTHFS, DENND3, PLAU, TMEM215, RARS1, LOC401317, ISY1, MARVELD1, ZNF296, HMG20B,
B3GAT1, RBMX, EFHC1, ZFP42, PGK2, ARMC9, ALLC, STX2, SQSTM1, SPATA22, DPAGT1, ENOPH1, SKAP1, LZIC, MDM4, ANKRD23, CCDC51, DRC9, TWF1, NEK11, DHX30, SCGB1D1, KCND3, MYO18B, SAXO4,
TANC1, LINC01565, LUZP2, NFIL3, VNN1, SLC16A4, CD40, PLA2G4E, SEPTIN4, ZFP92, SERF2, HECTD4, ISOC1, MUC19, CHRNB2, GCN1, OR2T1, LRRC25, LOC100288152, FOXN4, SECISBP2L, TMA7, ERCC6L2, TNN, CFAP119

Decreased expression (300):
PTGES3, PLK4, LRRN3, CD9, IL36RN, ZNF692, ZNF207, OPA1, RARA, MYCBP2, PANK4, SCAMP5, ARHGAP45, SFTPB, PTPRB, SLC16A7, S100B, MOCS1, FAM187B, NR0B1, DMXL2, EDN1, CDKN2A, LY6K, THOC2,
SAMD14, GRIK4, SLC35C1, POLD2, MNAT1, PSMD10, CRHR1, EIF3B, SLC24A5, MAPKAPK3, LINC02897, ATP2A1, VAX2, PRR12, WIZ, NREP, IKZF5, ACSBG1, CLPB, PGCKA1, MAFF, RSBN1, KRTAP19-1, WDSUB1, ABR,
EPHB4, TRAF7, GOLM1, RSL1D1, SLIT3, PPT1, ACSL3, OR2M4, SYN2, NUPR1, LOC100129520, FAT4, CFD, DTYMK, ABCD1, SERAC1, TAAR8, PGC, TGFB1, TRIM24, SCRN1, UBR4, AP2A2, LTB4R2, CRMP1,
EPHA2, CCDC9B, NICN1, RAF1, VIP, TSPAN31, PELP1, PPL, ZKSCAN3, TUBA1B, ZIC2, ZAP70, EIF2AK1, EIF5, SEC61A2, UBE2C, JPT2, DOK5, MKX, TYR, ZNF165, LOC729970, TSLP, MAN1C1, NLRC5,
RFC2, NFASC, ARL1, CBX5, DDX17, CNIH2, MFSD1, COQ10B, JMJD7-PLA2G4B, ARL5B, SIT1, ANKRD13C-DT, OSBPL9, WBP2, IL17A, ARHGEF9, DENND2B, MS4A5, AHNAK, RAB3C, CSF2RA, APLP2, SNRPF, CD1D, SULT2B1,
AKR1A1, KRTAP19-3, ZNF419, TLR2, TLE5, AIF1, SHC3, DTWD1, EME1, ZNF433, ZNF32, HPSE2, CHCHD4, LOC113230, CWH43, SLC16A5, STXBP1, RBCK1, CIMIP2C, TRMT1, COG3, BBOF1, ONECUT1, PLA2R1, SLC34A3,
SLC25A12, LINC03122, CCL19, GALNT2, GIMAP1, PDIA6, VWA8, KLC4, THUMPD1, AASS, HMBS, PSMC4, MAP3K11, LINGO1, HS6ST1, ABL2, LYST, TBC1D27P, PKD1L2, TUT4, TMF1, EGR1, SLAMF9, LINGO3, TRMU,
HSD17B7P2, STARD4, HERPUD2, LOC100505549, ZDHHC24, PLN, IFT172, ST13, GATAD2A, MRGPRF, MIGA2, SLC25A20, CHMP7, ZNF581, GRIN2A, DCTN1, UBOX5, MAN2A1, SLC25A25, EIF1B, SPATA25, SOX18, WDR48, KLF15, CYC1,
TAFAZZIN, CEP15, GAST, KLK15, WDR19, TJAP1, SOX30, ZNF839, NDUFV1, RGS2, ASF1B, MRPL51, EID2, RETN, EXTL3, ABCC5, WNT8B, CCT3, VEZT, MAGEC2, ROR1, LYLDT1, ABHD14B, KYNU, GGNBP2,
TOMM40, EBNA1BP2, CNOT6L, CELSR1, FMC1, CX3CL1, PRKCG, CCDC102A, LRATD1, ATAT1, SPG11, CBX8, KIF5A, EMC4, LRRC52, TOMM20L, TTC7B, POP7, SMNDC1, GOLGA4, ILRUN, AMIGO2, DGCR6, MIB1, ART3,
CDC37, BAZ1B, PPP1R21, NOP9, TCF25, VKORC1L1, RUNX1-IT1, GTF2I, CFAP91, HLTF, RYR1, SERP2, SLC46A2, ZNF853, HLA-DMA, ADPGK, IQSEC1, TCEAL5, CRYZL1, SMYD4, ERH, DYNLL1, PLCB3, PKP1, STAG1,
RNF114, CRYL1, CLDN7, SSU72, SIRT3, CYP19A1, MICOS10, ASH1L-AS1, TFPI, QPCTL, PNO1, PEX11B, KRT25, MTHFSD, ZNF708, GPBP1, CYP2R1, TENM2, IL7, SLC6A7, ZNF443, COMMD10, CD7, GRTP1, CARS1

Study: GSE33267
Link: http://www.ncbi.nlm.nih.gov/geo/query/acc.cgi?acc=GSE33267
